Boosting Atm Extends Progeria GSE109280 2
Mus musculus, Enrichr library RNAseq Automatic GEO Signatures Mouse

Study: GSE109280
Set type: genes differentially expressed between conditions of a GEO RNA-seq study

Up-regulated or higher (250):
Abca5, Abcb1b, Adam19, Adgrl3, Ahcyl, Aifm1, Akap5, Akr1b8, Alcam, Ank, Ank3, Ankrd1, Anxa4, Anxa6, Ap1s2, Apln, Ar, Arap2, Arhgap22, Arl5a, Armcx4, Asb5, Atm, B3galnt1, Bmp2,
Bpgm, Btbd2, Btg1, Cacna1c, Cacna2d1, Cacnb2, Cadm1, Camk1d, Capn6, Ccbe1, Ccnb1, Cd109, Cd24a, Cd34, Cdh13, Cdkn2a, Cgas, Cgnl1, Clip4, Clu, Cntln, Col11a1, Col18a1, Col6a3, Cp,
Crabp1, Creb5, Creld1, Csrp2, Cthrc1, Cxcl16, Cxcl5, Cystm1, Dclk1, Ddx4, Ddx41, Dnm1, Dpysl3, Dtna, Dusp1, Dusp18, Egr1, Emb, Emilin2, Emp3, Eno1b, Enpp2, Epb41l3, Eps8l2, Ereg,
Errfi1, Esd, Fam3c, Fat4, Fbln1, Fbn1, Fgf10, Fgf7, Flt1, Fmnl1, Fmnl2, Fosl1, Foxa2, Foxg1, Foxred2, Galm, Galnt17, Galnt7, Gcnt4, Rgs16, Gdf10, Gdnf, Gem, Gfpt2, Gfra1,
Gja1, Gjb3, Gjc1, Glul, Gm13394, Gm13841, Gm15459, GM20425, Gm7336, Gm8210, Gnai1, Gnb4, Gpnmb, Gpr149, Gpr176, Grem1, Grem2, Gsr, Heatr1, Hk1, Hoxa10, Hspa1b, Hspa4l, Hsph1, Igf2,
Il1rl1, Il33, Itga2, Itgb7, Klhl23, Klra4, Krt19, Ldhb, Lgals3, Loxl4, Lrch2, Lrrc32, Lrrk2, Lurap1l, Ly6a, Ly6c1, Macroh2a1, Map2, Masp1, Mboat1, Mecom, Meis1, Miga1, Mmp10, Mmp13,
Mmp3, Msl3, Mtrnr2l7, Myh9, Myo1b, Ndnf, Nes, Net1, Neto2, Nipal1, Npnt, Nrn1, Nsd1, Nsdhl, Nsg1, Ntn1, Nudt9, Olfml2b, Oxr1, Pam, Parp8, Patz1, Pcbp3, Pcdh19, Pcsk6,
Pdlim1, Phf19, Phf20, Pik3r5, Pimreg, Pitrm1, Pitx1, Plp2, Pls3, Ccn3, Pogk, Polr1a, Prkg2, Prl2c2, Prrx1, Prrx2, Prune2, Ptgs2, Ptprn, Rasa3, Rassf3, Rbpj, Cck, Rnf130, Ror2,
Rps13-ps1, Rps18-ps6, Rps2-ps10, Rrad, S1pr1, Aig1, Sgk1, Sgms2, Sh2d5, Sh3bgrl2, Slc12a7, Slc16a2, Slc25a10, Slc38a1, Slc38a4, Slc5a3, Slco2a1, Slco3a1, Slco4a1, Smoc2, Sorcs1, Sox11, Sox9, Steap3, Stom,
Suv39h1, Syt7, Tbx20, Tbx3, Tcf4, Tesk2, Tgfbi, Tgif2, Thsd7a, Timp2, Tle1, Tmcc3, Tmem171, Trf, Trim44, Uba1, Ucp2, Unc5c, Utp14a, Vopp1, Wasf3, Wdr36, Wipf1, Zdhhc2, Zfhx4

Down-regulated or lower (250):
Stk39, Cdh3, Gas6, Dcbld2, Pi4ka, Rpl34, Gata6, Rps13, Gask1b, Septin2, Morf4l1, Crip2, Fn1, Tubb2a, Septin11, Osmr, Plod2, Col5a1, Vcam1, Dipk2a, Arhgap29, Arcn1, Creb3l1, Efna5, Capza1,
Upk1b, Limk2, Irf5, Zfp809, Rtraf, Tead1, Cemip, Shroom2, Arhgdib, Hand2, Sfrp1, Fgf5, Stt3a, Igfbp3, Ildr2, Cfh, Pdgfra, Pcdh7, Sv2a, Rpl29, Fscn1, Wsb2, Zmiz1, Ccng1, Irs2,
Psrc1, Dusp4, AC149090.1, Mxra8, Hjurp, Cryab, Akap12, Sparc, Col4a2, Atp1b1, Colec12, Nod1, Cav1, Ptgs1, Col4a6, Vav2, App, Ccn4, Sardh, Ncam1, Angptl7, Col4a5, Fbn2, Steap1, Rps2,
Lrrn4, Pdgfb, Myo1d, Ephb2, Fam234a, Myo7a, Fgf2, Pcyt1a, Hmgn2, Col1a2, Myrf, Col3a1, Rcn1, Slc43a3, Ddah1, Ahcy, Cdon, Wnt5a, Tbrg1, Ahnak, Tulp4, Cd2ap, Adcyap1r1, Crb2, Pawr,
Piezo2, Dlc1, Tm4sf1, Ccdc80, Tmem151a, Sh3bp5, Crim1, Ptgis, Aplp1, Sema3f, Rnf128, Vdac2, Shroom3, Pde4dip, Tsc22d2, Clstn1, Lcp1, Efnb2, Nhsl1, Adamts5, Laptm4b, Ablim1, Hivep3, Fbln2, Ppfibp1,
Bmper, Garre1, Celf2, Igf2bp2, Slit3, Vgll3, Disp1, Mical2, Jup, Kif26b, Wt1, Wnt4, Sap18b, Lifr, Kcnab1, Ddx3y, Nherf1, Efemp1, Nectin2, Cxcl12, Kpna2, Bhlhe40, Chd9, Prss23, Gm13230,
Magi3, P4ha1, Bnc1, Edn1, Serpinf1, Map4k4, Hspg2, Mtss1, Dab2, Efnb1, Bace1, Col1a1, Adam10, Hacd4, Sorbs3, Heg1, Pstpip1, Tmem98, Trp53, Col4a1, Amotl2, Scarb2, Tpm1, Rplp0, Gnptab,
Wls, Gm8113, Serpinh1, Plscr2, Tiam1, Glce, Hspa8, Ptk7, Mdfic, F11r, Loxl2, Ammecr1, Loxl1, Csf1, Pdpn, Sik1, Prkcd, Capn2, Stxbp2, Bgn, Rps18, Epb41l4a, Phldb2, Tram2, Tfeb,
Timp3, Marcks, Slc44a2, Adk, Jag2, Fkbp10, Klhl22, Cdc42ep2, Zfand3, Tor1aip2, Tmem63a, Tagln, Wnt11, Ston1, Sema3e, Eogt, Gulp1, Slc44a1, Nrp2, Ahcyl1, Tgfb3, Nol4l, Gpr39, Hs6st1, Fzd6,
Rab6b, Papss2, Sh3tc2, Kdelr3, Ccnd2, Tinagl1, Fstl1, Rps6ka1, Col8a1, Zeb2, Sidt2, Mmp14, Ankrd44, Arf4, Rhoa, Ddr1, Glo1, Serpinb6b, Wwtr1, Frrs1, Cdh11, Tead3, Grb10, Col5a2, Anxa1
